# BRD-K79090631_CGP-60474_HS578T_3_h_1.11_um

Organism: Homo sapiens
Source: Harmonizome dataset LINCS L1000 CMAP Signatures of Differentially Expressed Genes for Small Molecules
Set type: small molecule perturbation
Association: gene-small molecule associations by differential expression of gene following small molecule perturbation
Measurement: gene expression by L1000 assay

Increased expression (108):
1060P11.3 SRPX GALNT12 DES NMU LOC100272216 COL3A1 ATP2B4 SH3BGRL FBLN1 SMA4 PRAME LTA4H SEMA3C TNFSF10 COMP MXRA5 SPON1 RARRES2 CCND2 GPC4 ST6GALNAC4 VWA5A STEAP1 AGL
SLC4A4 PRKAR2B CSTA ROBO1 ARL3 FHL1 EIF2S3 ISG15 COL6A3 TFPI2 GPER1 RGS10 SCNN1A FGFR1 PTGS1 CETN2 GUSBP3 ZSCAN18 GPM6A SERPINF1 VAV3 TPGS2 ALOX5 DNAJC12 ALDH2
POSTN CD74 XIST EIF5A PDCD4 ASAH1 KIAA0485 ITM2A SLC15A2 NUPR1 OSBPL10 SLC39A8 GNA15 PAK1 RPL31 GPX3 APOD SEL1L3 ALCAM GPX1 C3 AKR1C2 DCN SLC1A1 AKR1C1
LTBP3 SELENOW BLNK FADS2 TIMP3 CYFIP2 MAOA SERPINE2 CYBB CFH NREP GNG11 HGF RUBCNL RBP1 KCNMA1 IGFBP2 PSPH FOLR1 MTUS1 CILP SLC39A6 CLIC5 SLC24A3 PPFIBP1
CFD PEX11A IFITM1 PAPSS1 IDO1 LTBP1 CFB HLA-DQA1

Decreased expression (203):
BAG3, OSER1, VEGFA, MED17, BAMBI, PPM1D, FASTKD5, CITED2, MAFB, GEM, MYBL1, CEBPG, JUND, GCH1, FOSL1, SLC2A3, SLC16A3, MAPK6, RAP2B, FOXG1, KLF4, SUV39H1, PHLDA1, KRT14, PLIN2,
CDKN1B, IER3, NFKBIA, AURKA, CRISP3, PPP1R15A, CBR3, SERTAD2, SRGN, TIPARP, SYNJ2, TBX3, AHR, TUFT1, KRT15, CDCA4, IER2, KIF20A, NFIL3, DNAJB9, PLK2, RLF, PELO, CCNF, GABRP,
HOXA10, MYC, ETS2, CDKN2AIP, TNFAIP3, INSIG1, INAVA, ID3, CDK5R1, ARL4C, EDN1, AMOTL2, KLF10, CDC25A, ZNF267, KRT6B, ZFP36L1, NUP62, CCNL1, HES1, ZFP36L2, PFKFB3, ID2, ZFAND5, RND3,
GATA2, S100A8, RNF19B, IGKV4-1, TSC22D2, YRDC, CEBPB, TM4SF1, XBP1, DNAJB1, TACSTD2, SOX4, PROM1, TLR4, CCN1, DKK1, BCL6, CALML3, THBS1, HMOX1, KLF6, NRIP1, SDC4, RUNX3, HOXA5,
CXCL8, DLC1, PFKP, SERPINB2, BEX1, GADD45B, LDLR, RBM15, DDIT4, DEFB1, CSNK1E, IER5, RPP38, DYRK2, MAT2A, ZFP36, MIR22HG, JUN, S100A10, ARID5B, GCLM, KDM3A, NET1, TFAP2A, E2F3,
HILPDA, DNTTIP2, SNAI2, WEE1, RRS1, MARCKS, CCNA2, DUSP2, DLX2, ENPP2, BCL10, PHLDA2, AMD1, TICAM1, FEM1B, GTF2B, MCOLN1, CALML5, SLC38A2, JMJD6, ARL4A, GDF15, RBMS1, BTG1, TUBA4A,
AQP3, CCNE2, DUSP1, ADO, SMAD7, TFAP2C, ATF3, COIL, BAZ1A, HBEGF, ADM, KAT6A, RHOB, DUSP7, HOXA1, GADD45A, KLF11, SIK1, RNF128, ID1, FOSL2, KLHL21, TENT5A, YTHDF1, MCL1,
TOB1, ADORA2B, FBXO5, NXT1, H2AX, SMAD3, DDX28, PTGER4, GATA3, GPRC5A, SOX9, MAFF, JUNB, DUSP5, ZNF217, DEPP1, RBM7, AZGP1, SGK1, TGIF1, SAP30, CHIC2, HERPUD1, EPHA2, PTX3,
DUSP6, KLF5, CDR2
